CRCGN015_MCF10A_48H:N16
Homo sapiens, Harmonizome dataset Carcinogenome Chemical Perturbation Carcinogenicity Signatures

1,2-epoxybutane 97.3 um perturbation at 48 h in MCF10A (Carcinogenome)

Set type: small molecule perturbation
Association: gene-small molecule perturbation associations by differential expression of gene following small molecule perturbation
Measurement: gene expression by L1000 assay

Increased expression (3):
- SMIM40 (small integral membrane protein 40)
- ILK (integrin linked kinase)
- USP7 (ubiquitin specific peptidase 7)

Decreased expression (6):
- SNX7 (sorting nexin 7)
- NUP85 (nucleoporin 85)
- KRT7 (keratin 7)
- MT2A (metallothionein 2A)
- WNT5B (Wnt family member 5B)
- TM9SF3 (transmembrane 9 superfamily member 3)
